# xylometazoline

Organism: Homo sapiens
Source: DSigDB
Evidence: expression signature from Connectivity Map microarrays

Down in PC3 cells (5):
- CD46 (CD46 molecule)
- CLIC4 (CLIC family member 4)
- EXOC5 (exocyst complex component 5)
- LMAN1 (lectin, mannose binding 1)
- MET (MET proto-oncogene, receptor tyrosine kinase)
